Prestwick-689
Homo sapiens, DSigDB

Evidence: expression signature from Connectivity Map microarrays

Up in HL60 cells (1):
- NUCKS1 (nuclear casein kinase and cyclin dependent kinase substrate 1)

Down in PC3 cells (6):
- ATM (ATM serine/threonine kinase)
- ATXN7L3B (ataxin 7 like 3B)
- LINC00273 (long independently transcribed non-coding RNA 273)
- PRRG4 (proline rich and Gla domain 4)
- YLPM1 (YLP motif containing 1)
- ZNF652 (zinc finger protein 652)

Up in PC3 cells (1):
ANP32A
